# Top2A Rationale Strategies Aggressive GSE64771 1

Organism: Mus musculus
Source: Enrichr library RNAseq Automatic GEO Signatures Mouse
Set type: genes differentially expressed between conditions of a GEO RNA-seq study

Up-regulated or higher (250):
6430548M08Rik, A4gnt, Abca3, Abo, AC133103.1, Acad12, Ache, Acta2, Adh1, Aebp1, Agt, Akr1b7, Aldh1l1, Alg12, Alppl2, Ankdd1b, Ano8, Por, Asrgl1, Atp10d, Atp5mc1, Atp6v0d2, BB114814, Bcat2, Bgn,
C4b, Cacfd1, Ccdc146, Ccl28, Cd52, Cftr, Chp1, Cilp, Clec10a, Cntnap2, Col1a2, Col8a1, Colec12, Coro6, Cped1, Cps1, Crip1, Ctns, Ctsk, Cxcl17, Cyb561, Cym, Defb22, Defb29, Dhrs7b,
Diaph1, Dio1, Dnase1l2, Echdc2, Edem1, Edem2, Eeig1, Eif1ad8, Eif2ak3, Eif4a2, Eln, Entpd4, Entpd4b, Nbl1, Eppin, Erbb2, Erlec1, Ern1, Ero1b, Esrp2, F5, Fads2, Faim2, Fam13a, Fbln2,
Fbln5, Fbn1, Fcamr, Fcna, Fggy, Ficd, Fmo3, Foxj1, Fxyd6, Galnt2, Gde1, Gja5, Gm10163, Gm12266, Gm12895, Gm12896, Gm13400, Gm15042, Gm15427, GM15662, Gm16077, Gm17834, Gm2026, Gm20458, Gm20568,
Gm2830, Gm28900, Gm42420, Gm45135, Gm6055, Gm8113, Gnmt, Gramd2a, Grip2, Grn, Herpud1, Hid1, Hk2, Hmgcs2, Hopx, Hs3st3b1, Hsd11b1, Hsd17b11, Hyal1, Igf1, Igkv15-103, Igkv3-7, Igsf10, Irf6, Itga11,
Jtb, Kbtbd6, Kctd19, Kif9, Krt80, Kyat3, Lmcd1, Lox, Lrp10, Lrrc36, Lrrc51, Gck, Marchf6, Megf9, Mfap4, Mfap5, Mfsd2a, Mindy1, Mmp2, Mmp9, Mst1, Mt1, Muc5b, Myo15b, Myo5b,
Naglu, Neu1, Nr2f2, Otof, Mia, Pam16, Pbxip1, Pcsk5, Pcx, Ggt1, Pira1, Pla2g15, Pld3, Plxnb2, Rbp7, Pon2, Prss53, Prss8, Ptgds, Ptprm, Pyroxd2, Rab25, Rab27b, Rab3d, Rilp,
RP23-402O17.1, Rpl10a-ps1, Rpl13-ps3, Rpl15-ps3, Rpl3, Rpl35a, Scara3, Scgb2a2, Scn7a, Scnn1a, Scube2, Sec14l4, Sec23b, Selp, Serpina3n, Sfrp1, Sgms2, Shpk, Shroom1, Sil1, Slc22a5, Slc2a8, Slc30a7, Slc31a2, Slc35b1,
Slc35c1, Slc38a7, Slc40a1, Slc41a2, Slc45a4, Slc49a4, Slc7a11, Slc7a4, Slc7a5, Slit3, Smim26, Snx14, Spink8, Stard5, Stim1, Sult1a1, Svep1, Sypl1, Sytl1, Tacc2, Tagln, Tango2, Tbrg4, Tcn2, Tcta,
Thbs2, Tmc4, Tmc6, Tmed2b, Tmem116, Tmem184a, Tmem268, Tmem38b, Tmtc1, Tom1l2, Treh, Trim44, Ttc38, Ttr, Txndc11, Ufsp1, Vmn2r12, Vmp1, Vps13c, Vwf, Wfs1, Yipf3, Zfp185, Zmpste24, Zswim7

Down-regulated or lower (250):
Cip2a, Chml, Axl, Psrc1, H2bc13, Lamc3, Cdca3, Kif15, Ncapg, Ckap2, H2bc3, Tnfaip3, Kif14, Mras, H2ac15, Cdc25c, Ube2c, H4c1, H3c10, Rrm1, Gm10662, Fignl1, Plk1, Depdc1a, H2ac13,
Nanp, H3f3a, Kif18a, Aunip, Hmgn2-ps, Idi1, Ifit3b, Apol9a, Mcm6, Aurkb, H2bc9, Tyro3, Kif20a, Gpsm2, H2bc24, Wif1, Pbk, Troap, Gm9531, Bard1, Hmmr, H2ac6, Ttk, H2ac10, Asf1b,
Mastl, Racgap1, Hmgb2, Tmpo, Uhrf1, Kif22, Kntc1, Anxa8, Cdca8, Ncapg2, Gen1, Clspn, Ect2, H3c13, Loxl2, H2ac11, Nes, Kif20b, H3c8, Knstrn, Rbl1, Glrb, Cdca7, Wdhd1, Pttg1,
Chaf1b, Ccnf, Brca1, Ccnb2, Bub1, Cd24a, Spc24, Depdc7, Fam111a, Spp1, Gm13577, HIST1H2AP, Dek, Prc1, Gls2, H4c2, Dbf4, H4c12, Msn, Zfp365, Akap12, Mcm3, Ska1, Ap2m1-ps, Pola1,
Ccnb1, Polq, Tnnt3, Aspm, Ercc6l, H1f5, H2ac4, Mxd3, H1f4, Gm4724, Lmnb1, Sgo2a, Blm, Cenpi, Trip13, H2ac23, Ccn5, H2bc8, H2bc12, H4c11, H1f3, H3c7, H4c6, Lig1, Mki67,
H3c2, Sack1d, Nek2, Sgo1, Abcb1b, Ugdh, Upk1b, H2bc7, Anxa11, Knl1, Fancd2, Hoxb13, Cenpp, H2bc15, H2ac12, Gm13237, H2ac22, Ctnnal1, Rps27rt, Cep55, Rad51, Prim1, Fanci, Mcm5, Cdc6,
Sapcd2, Pimreg, Tead2, Epb41l2, Mis18bp1, Rad54b, Ska3, Spag5, Cdk1, Upk3b, Cenpe, Kif11, H2ac8, Pcna, Gm10182, Birc5, Cdc20, Kank2, Nt5dc2, Plk4, Col15a1, Stmn1, LHFP, Cenpw, Hells,
Atad2, Kif18b, Top2a, Postn, Nusap1, Smc2, Gas2l3, Oip5, Fbxo5, Lgals1, Erfe, Cdkn3, Cks2, Cenpf, Ccna2, Dbi, Gm18588, H3c1, Lin9, Map6, Spc25, H4c8, Dlgap5, H4c4, H2bc14,
Arhgdib, Parpbp, Rrm2, Mcm10, Exo1, Zfp367, Pole2, Pif1, Mad2l1, Sord, H3c4, Gm14434, Ankrd29, Esco2, Lrrn4, H3c3, Mybl2, H3c11, Pclaf, Ndc80, Ncaph, Kif2c, H4c3, H1f1, Arhgap11a,
Cenpa, Bub1b, Arc, Nuf2, Shcbp1, Eeig2, Ddias, Anln, Diaph3, Tacc3, Foxm1, Gm5891, H3c15, Melk, Aurka, Cdca2, Aldoc, Dnmt1, Cenpm, Fcrl2, Ckap2l, Dtl, Tpx2, Kif23, Gm7332

Study: GSE64771
